JAG1
Homo sapiens, Harmonizome dataset LINCS L1000 CMAP CRISPR Knockout Consensus Signatures

jagged 1. The jagged 1 protein encoded by JAG1 is the human homolog of the Drosophilia jagged protein. Human jagged 1 is the ligand for the receptor notch 1, the latter a human homolog of the Drosophilia jagged receptor notch. Mutations that alter the jagged 1 protein cause Alagille syndrome. Jagged 1 signalling through notch 1 has also been shown to play a role in hematopoiesis. [provided by RefSeq, Jul 2008] (NCBI Entrez Gene Database, 182)

Link: https://ncbi.nlm.nih.gov/gene/182
Set type: gene perturbation
Association: gene-gene associations by differential expression of gene A following perturbation of gene B
Measurement: gene expression by L1000 assay

Increased expression (250):
S100A8, S100A9, MAP7, ACAT2, LTF, CEMIP, DSP, TNFAIP3, CXCL8, ARID4A, INHBA, PCP4, FABP7, S100A7, LCN2, SATB2, COBL, S100P, KLF6, BBOX1, CAMP, CEACAM8, CLTB, NRCAM, MAMLD1,
THBS2, EMX2, DEFA4, ENPP1, TIMP3, PTGS2, SLC27A2, GNAS, PERP, RCAN1, KLF9, MCOLN1, ELANE, SPRED2, PTPRD, RARRES1, SLC4A4, CXADR, ASCL1, FAR2, ZIC1, NEBL, PECR, PCSK1N, ATP1B2,
COL11A1, MMP8, S100A12, NEDD9, GNAI1, NDRG1, BPI, PNMA2, SPOCK2, PMP2, AMACR, CST7, ACOT13, MAL, TPD52L1, PFKP, LRP4, ALOX5AP, PHACTR1, NME4, DACT1, GLDC, CDH2, FOSL2, HS2ST1,
SULF1, CDH1, CLNS1A, STUB1, PPM1H, FOXG1, ANXA6, TYRP1, ACTR2, SLC2A3, POSTN, RHOB, CD177, PRTN3, YPEL5, CXCL3, PDE4B, RPS4Y1, TCTA, AZU1, EPYC, NTM, DHDDS, SUGCT, BCAT1,
JMJD6, VSNL1, CYP4F3, MARCKS, BAX, TUBB2B, PIK3R1, ABHD2, KHDRBS3, TFF1, GLOD4, PROM1, LGALSL, FAM107A, BPIFA1, GNA13, PTP4A1, DPP6, NDRG2, NAP1L2, SERPINB8, PRKCQ, FOXC1, PTBP3, FERMT1,
PFKL, KIF1A, ENC1, CALB1, MFAP5, HTRA1, BCL2A1, PITPNC1, CMAHP, STX7, SYT17, ACTN1, COTL1, ATP2C2, SMPDL3A, PAK1, CDH3, NPR3, GMDS, SYT11, CRYL1, TSPAN1, DUSP2, SIK1, PEBP1,
ITPKB, CYFIP2, MAP2K5, MAST4, BMP7, HDDC2, PLLP, PADI4, NIT2, VASH2, MPO, KLF4, GFAP, EML4, NDRG4, SYNGR3, ACSS3, SCAMP1, RGS4, MYRIP, ANGPT1, HIGD2A, ZFP36, BAALC, NOL4,
DTNA, ALDH5A1, PITX3, SIPA1L1, FAM169A, IDI1, MUC2, LRRC15, PEX7, AAMDC, EXOC5, ACYP2, ZYX, ESRP1, GATA6, TARP, SAMD4A, NRN1, ITGB2, KCNAB2, RMND1, FGGY, KLF2, ATP8B4, MVP,
CEBPD, ABCB1, DDX11, TLN1, PRR5L, CDH17, POLR2D, DHFR, AZIN1, RPS6KC1, B4GALT4, EIPR1, CFDP1, ABAT, PROX1, WT1, FCN1, CD200, HOMER3, ABHD6, TENM4, KIF1B, PRSS8, ALDH3A2, MARCKSL1,
MBL2, CA12, JAG1, IER3, VIL1, ACSM5, VDAC2, AGT, MT3, EAPP, CERS6, HGD, CIAO3, IPO13, CDH18, PER1, GPR137B, FZD3, DHRS9, PGLYRP1, DHRS2, SV2A, IL6R, PEG3, MBOAT2

Decreased expression (248):
SSBP2, JCHAIN, CD40, SFRP1, ADIRF, RNASE1, IFI16, CLEC2B, BST2, CAV1, LUM, ARNT2, MMP7, NID1, TNFSF10, FABP4, HHEX, HPGD, SPINK1, COL1A2, LSM5, LY96, ID1, GNG11, TGM2,
VWF, GAPDH, EIF5A, POU2AF1, MMP1, FIS1, LHFPL6, COL6A2, GIMAP6, IFI44L, LPAR6, DNAJA3, COL14A1, IL13RA2, PLTP, MT1E, ORC1, RGS5, CFH, TFPI, WASHC4, PPARG, CFD, DPYD, AMIGO2,
IFITM1, CD93, XIC, CPA3, MZB1, IGF2BP3, OLFM4, PRDX2, GIMAP4, LAMC1, NPY1R, CDCA4, SPON2, F13A1, SSR4, CRYBG1, LY6E, NNMT, XK, APOBEC3G, ENPP2, CXCR4, IFI44, PDGFRA, TENT4A,
EFEMP1, LDOC1, ALOX5, GABRP, TGFBI, ACTB, SERPINB9, ADH1B, IFI6, KANK2, IFIT3, AKR1C3, IRF7, FOXF1, DMBT1, TGFB1I1, SULT1C2, MMP2, SH2B2, AKR1B10, FGFR2, IFI27, C1R, PDGFD, CXCL13,
H2AC6, C1QA, EDRF1, MTCL1, COL15A1, MET, SIRT3, PTK2, TYMP, IDO1, SYNM, MYBPC1, KCTD12, CXCL14, MDK, COL3A1, DEPP1, DUSP7, ZEB1, AIM2, RAB38, PMP22, TFAP2A, RIN2, FBLN1,
MFAP4, NIBAN1, CPM, MAGEA3, ANKRD10, HOXC6, AXL, MAP3K3, TFAP2C, A2M, GABRE, TBX3, FZD6, PTP4A3, MOK, FSTL1, RAB2A, SLCO3A1, DSE, TMEM165, TRIM8, AQP1, ACKR1, LUC7L3, DCLK1,
PAFAH1B1, FCGR2B, EIF2S3, CTSC, GALNT7, IFI30, ITGAE, ZFP36L1, SERPING1, TM9SF3, ACP3, CISH, CD209, FBLN2, HOXD1, MECOM, TCF12, RCBTB2, COL4A6, PLA2G4A, LEPR, CLU, GNA11, P4HB, FCGR2A,
TPD52, MSANTD2, ARGLU1, MYL6B, COL4A5, TIMP1, RBM26, MCUB, KRT17, ACP5, CASP10, TPBG, MARCHF8, ARHGAP29, CDH5, OSR2, PPP1R3C, LGALS1, TAX1BP3, YTHDC2, MYH11, FOXF2, G0S2, STAB1, ADIPOQ,
VAMP1, C1QB, CXCL10, FZD2, ITIH5, KLHL41, ABHD3, RTN2, CD70, CTSK, BAD, DCN, OGN, FASTKD3, TNNI2, NMU, GOLM1, SLFN12, TNFAIP2, GATM, CXCL11, TPSAB1, ANXA10, CDKN1C, NTRK2,
TPM2, NAT1, EGR1, WNT5A, MMP3, PLA2G2A, COXFA4, RYR1, EFHC1, TBL1XR1, SDC4, CPOX, NES, MYBL1, CA2, SLC30A1, RPS6KA5, CAV2, SMAD6, IGFBP6, AGRN, ARHGEF7, FGFR1
